Organism: Homo sapiens
Source: Harmonizome dataset LINCS L1000 CMAP Signatures of Differentially Expressed Genes for Small Molecules
Set type: small molecule perturbation
Association: gene-small molecule associations by differential expression of gene following small molecule perturbation
Measurement: gene expression by L1000 assay

Increased expression (18):
- RNF167 (ring finger protein 167)
- RND3 (Rho family GTPase 3)
- CHRDL1 (chordin like 1)
- PIK3CA (phosphatidylinositol-4,5-bisphosphate 3-kinase catalytic subunit alpha)
- SERPINB2 (serpin family B member 2)
- PPL (periplakin)
- PERP (p53 apoptosis effector related to PMP22)
- SYT1 (synaptotagmin 1)
- S100A12 (S100 calcium binding protein A12)
- RIN2 (Ras and Rab interactor 2)
- AZGP1 (alpha-2-glycoprotein 1, zinc-binding)
- TRIB2 (tribbles pseudokinase 2)
- TACSTD2 (tumor associated calcium signal transducer 2)
- TBX3 (T-box transcription factor 3)
- CXADR (CXADR cell adhesion molecule)
- STX1A (syntaxin 1A)
- EPHA3 (EPH receptor A3)
- HNMT (histamine N-methyltransferase)

Decreased expression (21):
ADH5 COL6A2 CPE CXCL8 CYBA CYTL1 ENPP1 FCGBP GLIPR1 HS2ST1 KRT20 LYZ MAP4K4 MMP9 PPP2R3C PRKD3 RCAN1 SERPINA3 SERPINE2 TFF3 TSPAN7

Gene set: BRD-K79124250_-666_MCF7_6.0_h_10.0_um
